Genes Down-Regulated In Ciliated Ependymal Cells Of R6/2 Vs WT PMID32681824
Homo sapiens, Enrichr library HDSigDB Human 2021

Study: PMID:32681824
Set type: gene signatures collected for Huntington's disease research
Resource: https://www.hdinhd.org/

Genes (288):
ABAT, ACTN1, ADAMTS16, ADAMTS20, ADGB, AGPAT4, AKAP6, ANK2, ANKH, ANKRD44, ANKUB1, ANO6, ANTXR1, ANXA11, APBB2, APOE, AQP4, ARHGAP6, ARHGEF4, ARMC3, ARPP19, ATP1A1, ATP2A2, ATP2B1, ATP8A1,
BACE2, BOC, CABCOCO1, CACHD1, CACNA1D, CALB1, CALD1, CALM2, CALM3, CAMK1D, CARMIL1, CCBE1, CCDC148, CCDC150, CCDC162P, CCDC30, CCDC57, CCDC88C, CD9, CDK17, CDK5RAP2, CEP128, CEP95, CFAP61, CFAP77,
CHST11, CKB, CLMN, CLU, CMSS1, CNKSR2, CORO2B, CPE, CPNE2, CROCC, CRTC3, CTNNA3, DBI, DDR1, DMD, DNAAF11, DNAH11, DNAH12, DNAH2, DNAH3, DNAH5, DNAH7, DNAJB6, DNAJC6, DNAL1,
DRC3, DYNC1I1, EDA, EEFSEC, ELF2, ENDOG, EPS8, FAM184A, FGD4, FGFR2, FHIT, FHOD3, FNBP1, FRMD5, FSTL4, GABRG3, GALK2, GAS6, GJA1, GMDS, GNAO1, GPR19, GPR37L1, GPR88, GRIK4,
GSN, HIPK1, HSP90B1, HSP90B2P, HSPA5, HYDIN, IFT88, IGSF9B, ILDR2, IQCK, IQGAP2, IQSEC2, ITM2C, ITPKB, IVNS1ABP, JMJD1C, KAZN, KCNB1, KCNC2, KCND3, KCNIP4, KCNK2, KCNN3, KHDRBS3, KIAA1328,
KIAA1549L, KIAA2012, KIRREL3, LAMA3, LAPTM4A, LCA5, LDB2, LEKR1, LMNTD1, LMO4, LRRC8D, LY6H, LYRM1, MACF1, MAML2, MAST4, MLC1, MOB3B, MRO, MSI2, MT-ATP6, MT-CO1, MT-CO2, MT-CO3, MT-CYB,
MT-ND1, MT-ND2, MT-ND3, MT-ND4, MT-ND4L, MT-ND5, MTCL1, MYO16, MYO1D, NAV3, NCALD, NDUFAF2, NEK1, NEK10, NFIX, NGEF, NIPAL2, NNAT, NPAS3, NRG1, NRXN3, NTRK2, NUDT4, NXPE4, ODF2,
PACRG, PBX1, PCM1, PCP4, PDE10A, PENK, PHACTR1, PIAS2, PID1, PITPNC1, PITPNM3, PLCB4, PLEKHA2, PLEKHA5, PLEKHA7, PLTP, PMS2, PPIL6, PPP3CA, PRAG1, PRKCA, PTP4A2, PTPRD, PTPRF, PTPRM,
PUS7, PYGB, RALGPS2, RAMP1, RASA2, RBKS, REV3L, RFX4, RGS22, RGS6, RGS9, RPS6KA5, RRBP1, RTN4, RYR2, SCD, SCN4B, SEC24D, SEMA6D, SERPINE2, SFXN5, SH3RF3, SHANK2, SLC20A1, SLC24A4,
SLC2A1, SLC38A1, SLC38A3, SLC4A10, SLC4A4, SLC4A8, SLC6A15, SMYD3, SORBS1, SORBS2, SORCS2, SOX5, SOX6, SPAG17, SPARC, SPARCL1, SREBF1, SRL, ST6GAL1, ST6GALNAC3, ST8SIA2, STON2, SYNE1, SYNPR, SYT10,
TACC1, TEF, TFEB, TGFBR2, THADA, TIAM1, TIMP3, TMEM108, TMEM132B, TMEM232, TMT1A, TNR, TOX, TRAK1, TRHDE, TTC28, TTC9, TTLL11, TTLL3, TTLL8, TUBB2A, TUBB4B, TULP4, UBE2E2, UBR2,
UBR5, ULK4, VWA3B, WWC1, WWOX, WWTR1, ZBTB20, ZBTB7C, ZFP36L1, ZHX2, ZNF423, ZNF608, ZNF704
